# LJP006 MDAMB231 24H-CGP-60474-0.12

Organism: Homo sapiens
Source: Enrichr library LINCS L1000 Chem Pert
Set type: genes differentially expressed after treatment with a drug or compound
Resource: https://clue.io/

Up-regulated or higher (109):
- A2M (alpha-2-macroglobulin)
- ACKR1 (atypical chemokine receptor 1 (Duffy blood group))
- ACKR3 (atypical chemokine receptor 3)
- ACOT7 (acyl-CoA thioesterase 7)
- ADAMTS1 (ADAM metallopeptidase with thrombospondin type 1 motif 1)
- ADH1B (alcohol dehydrogenase 1B (class I), beta polypeptide)
- ADIRF (adipogenesis regulatory factor)
- ALDH5A1 (aldehyde dehydrogenase 5 family member A1)
- ALDOC (aldolase, fructose-bisphosphate C)
- ANXA1 (annexin A1)
- APOBEC3G (apolipoprotein B mRNA editing enzyme catalytic subunit 3G)
- AQP1 (aquaporin 1 (Colton blood group))
- ATF3 (activating transcription factor 3)
- ATP6V0B (ATPase H+ transporting V0 subunit b)
- BACE2 (beta-secretase 2)
- CAV1 (caveolin 1)
- CDKN1C (cyclin dependent kinase inhibitor 1C)
- CETN2 (centrin 2)
- CFD (complement factor D)
- CIB1 (calcium and integrin binding 1)
- CLU (clusterin)
- COL11A1 (collagen type XI alpha 1 chain)
- COL6A1 (collagen type VI alpha 1 chain)
- COLEC12 (collectin subfamily member 12)
- CTTN (cortactin)
- CYB5A (cytochrome b5 type A)
- CYP2J2 (cytochrome P450 family 2 subfamily J member 2)
- EGFL6 (EGF like domain multiple 6)
- EGR3 (early growth response 3)
- EIF5A (eukaryotic translation initiation factor 5A)
- ENPP2 (ectonucleotide pyrophosphatase/phosphodiesterase 2)
- ERBB4 (erb-b2 receptor tyrosine kinase 4)
- FABP4 (fatty acid binding protein 4)
- FABP5 (fatty acid binding protein 5)
- FBLN1 (fibulin 1)
- FLRT2 (fibronectin leucine rich transmembrane protein 2)
- FOSB (FosB proto-oncogene, AP-1 transcription factor subunit)
- FZD6 (frizzled class receptor 6)
- GADD45B (growth arrest and DNA damage inducible beta)
- GPNMB (glycoprotein nmb)
- GUCY1A1 (guanylate cyclase 1 soluble subunit alpha 1)
- GUCY1B1 (guanylate cyclase 1 soluble subunit beta 1)
- GUK1 (guanylate kinase 1)
- HES1 (hes family bHLH transcription factor 1)
- HEY1 (hes related family bHLH transcription factor with YRPW motif 1)
- HLA-DMA (major histocompatibility complex, class II, DM alpha)
- HLA-DPA1 (major histocompatibility complex, class II, DP alpha 1)
- HLA-DPB1 (major histocompatibility complex, class II, DP beta 1)
- HLA-DQA1 (major histocompatibility complex, class II, DQ alpha 1)
- HLA-DQB1 (major histocompatibility complex, class II, DQ beta 1)
- HTRA1 (HtrA serine peptidase 1)
- IDS (iduronate 2-sulfatase)
- IER3 (immediate early response 3)
- IFI27 (interferon alpha inducible protein 27)
- IFITM1 (interferon induced transmembrane protein 1)
- IGFBP3 (insulin like growth factor binding protein 3)
- IL7R (interleukin 7 receptor)
- ITGAV (integrin subunit alpha V)
- ITM2A (integral membrane protein 2A)
- ITM2C (integral membrane protein 2C)
- LAMP1 (lysosome associated membrane protein 1)
- LAMP2 (lysosome associated membrane protein 2)
- LDHB (lactate dehydrogenase B)
- LGMN (legumain)
- LRRC17 (leucine rich repeat containing 17)
- MAOA (monoamine oxidase A)
- ME1 (malic enzyme 1)
- MT1M (metallothionein 1M)
- MXI1 (MAX interactor 1, dimerization protein)
- MXRA5 (matrix remodeling associated 5)
- MYC (MYC proto-oncogene, bHLH transcription factor)
- NR4A1 (nuclear receptor subfamily 4 group A member 1)
- NR4A2 (nuclear receptor subfamily 4 group A member 2)
- PLTP (phospholipid transfer protein)
- PLVAP (plasmalemma vesicle associated protein)
- PRAME (PRAME nuclear receptor transcriptional regulator)
- PROS1 (protein S)
- PTGDS (prostaglandin D2 synthase)
- PTGS1 (prostaglandin-endoperoxide synthase 1)
- PTPRC (protein tyrosine phosphatase receptor type C)
- PTPRD (protein tyrosine phosphatase receptor type D)
- RARRES2 (retinoic acid receptor responder 2)
- RBP1 (retinol binding protein 1)
- RGS5 (regulator of G protein signaling 5)
- SCGB1A1 (secretoglobin family 1A member 1)
- SERPINF1 (serpin family F member 1)
- SERPING1 (serpin family G member 1)
- SFRP4 (secreted frizzled related protein 4)
- SOX17 (SRY-box transcription factor 17)
- SPARCL1 (SPARC like 1)
- SPON1 (spondin 1)
- SPON2 (spondin 2)
- SSR4 (signal sequence receptor subunit 4)
- STC1 (stanniocalcin 1)
- TCTN1 (tectonic family member 1)
- TFPI2 (tissue factor pathway inhibitor 2)
- TMEM14B (transmembrane protein 14B)
- TMSB15A (thymosin beta 15A)
- TP53TG1 (TP53 target 1)
- TPD52 (tumor protein D52)
- TPGS2 (tubulin polyglutamylase complex subunit 2)
- TPP1 (tripeptidyl peptidase 1)
- TPSAB1 (tryptase alpha/beta 1)
- TYROBP (transmembrane immune signaling adaptor TYROBP)
- UQCR11 (ubiquinol-cytochrome c reductase, complex III subunit XI)
- VTCN1 (V-set domain containing T cell activation inhibitor 1)
- VWF (von Willebrand factor)
- WNT5A (Wnt family member 5A)
- XIST (X inactive specific transcript)

Down-regulated or lower (79):
ALDH1A1, ARF6, ATP1B1, AURKA, BLMH, CCNA2, CDC20, CDC25A, CDC25B, CDK7, CDKN3, CEACAM5, CEACAM6, CRK, DKK1, DLGAP5, EIF4E, EZH2, FEN1, G3BP2, GCH1, H2AX, HMGB2, HNRNPH1, HNRNPU,
KEAP1, KPNB1, KRT15, KRT7, LASP1, LBR, LMNB1, MAPK6, MARCKS, MCM3, MGAT2, MKI67, MPRIP, MUC5B, NET1, NOP56, PCNA, PDE4B, PFKP, PLAC8, PLK1, POLE2, POSTN, PPP3CA, PRC1,
PTX3, RAE1, RAPGEF2, RASA1, RCHY1, RGS4, RNPS1, S100A12, S100A7, SLC16A3, SLC25A37, SPP1, SYNRG, TCN1, TFAP2C, TIMM9, TLE1, TLR4, TMPO, TMX1, TRAM2, TRAPPC3, TXLNA, USP1, USP22,
VCAN, WSB1, XPO7, YWHAE
